Organism: Homo sapiens
Source: BioGRID ORCS
Library: Human CRISPRi sgRNA library Dolcetto (CRISPRi, inhibition, dCas9-KRAB)
Format: Pool, phenotype screen
Genes scored: 226
Analysis: MaGeCK
Study: Schmidt R (2022), PMID 35113687

Hits (226):
VAV1, ZAP70, CD3G, IL2, CD3D, CD3E, CD2, LCP2, CD28, CD247, ITK, GRAP2, RAC2, DEF6, PLCG1, WAS, LAT, KIDINS220, TAF13, PTPRC, TAF4, IFNGR2, TRIM21, SHOC2, VPS29,
TRAF6, TAF8, SRP68, PI4KB, SCRIB, SPTLC2, KAT7, VPS35, MALT1-AS1, SRP19, TAF2, RHOG, PRKD2, SRP72, AQP3, MED23, RIPOR2, DCTN5, ATG101, MYBL2, DGKA, ANAPC15, GINS3, BOP1, PPIL1,
NUCLEOLIN, DERL2, PITPNB, PPIH, PRP4K, DDX24, RPLP2, TUBG1, DDX27, CFAP57, BORA, PTTG1, NOL6, INTS3, MAP1LC3B, THOC3, NXF1, BECN1, RPS3, UBASH3A, AUNIP, NOP2, AATF, CIAO3, CYRIB,
BMS1, DDX47, SRBD1, POLR2D, KDM1A, DHODH, BCAS2, MTBP, IL2RA, DNM2, SNRPF, CPSF2, RUVBL2, FUBP1, TUBGCP2, EIF3F, UTP15, GINS4, CEP192, UMPS, RAD51C, DDX23, RPS14, GART, NFKB2,
RPL7A, RPL14, RBM22, TONSL, CENPE, PPP1R8, RBM14, CDC7, RPL6, DYNC1I2, E2F1, RCL1, DGKZ, SNRNP27, ATP1A1, SMARCE1, SART1, RPS11, SRSF1, TFDP1, CBFB, CNOT1, SDAD1, SF3A2, PRPF4,
U2AF2, RPL13, RBM42, CD4, VCP, RPLP1, NRDE2, SURF6, PCBP2, TUBGCP5, STAT5B, RPS10, RPL34, GIGYF2, RPL32, SYMPK, CHMP5, SMC1A, RPL13A, RBSN, RPL37, RPS8, KANSL3, DNTTIP2, RPS4X,
UPF1, RPL10, EFTUD2, RPL36, RPL30, PCBP1, RPL37A, MEMO1, ADSS2, CDC23, CTPS1, NUDC, CIT, METAP2, CPSF6, PSMD2, VPS28, RPL18, SNRNP200, CHMP3, RPL24, U2AF1, PRIM2, RPL23A, TRAIP,
TSC1, RPL8, WDR5, RPS17, RPS24, ACTL6A, CHMP6, RASA2, RPL10A, CENPI, PTPN23, ARHGAP15, RPL27, GIMAP1, TSG101, PPAN, PNISR, PRMT1, DLST, RPS5, RPL15, RPS13, SLAMF6, RNF20, SMC3,
CHAF1B, MAP4K1, EIF3K, TYMS, RPL35, RPL26, RPS7, MCM3AP, RNF40, EP400, CAD, MCM2, IL2RG, NRF1, JAK3, RPL38, HGS, IL2RB, CPSF4, MAK16, CBLB, RPL19, SNRPC, CD5, PDGFRA,
EIF3D

Screen: Regulation of cytokine production in Primary T-cells, Interleukin-2 (IL-2) 500 IU/ml
Genes with a positive z-score are enriched in an IIL-2 high population upon inhibition, suggesting inhibition of the gene activity increases cytokine production|Genes with a negative z-score are depleted in an IL-2 high population upon inhibition, suggesting inhibition of the gene activity inhibits cytokine production
Cells: Primary T-cells (T cell)
Setup: Cytokine exposure, 8 Days, Interleukin-2 (IL-2) 500 IU/ml
Phenotype: protein/peptide accumulation
